Organism: Homo sapiens
Source: Enrichr library LINCS L1000 Chem Pert
Set type: genes differentially expressed after treatment with a drug or compound
Resource: https://clue.io/

Up-regulated or higher (72):
ABCC6, ABR, ACOX1, ADH5, AKAP8L, ALDOB, ALPG, AMACR, ANXA2P2, APBB2, APEH, APOOL, ARFIP2, ARHGAP12, ATXN2L, AURKA, CAPN9, CARMIL1, CCKBR, CDK13, CEP76, CGA, DHX9, DICER1, DPF2,
DTNA, DVL1, FASTKD5, FLT1, FOSL1, GAPDH, GFI1, GRN, GTF2E2, H1-10, HAVCR1, HCG4B, HOMER2, HSP90B1, HSPH1, IL12A, ITGB3, ITPK1, KCNF1, KRT12, KRT13, LHX1, LOXL1, MELK, MNAT1,
MVB12B, NPBWR2, NPEPL1, NREP, OGFRL1, PAGR1, PHGDH, PKLR, PMP22, POLD4, PTK2B, PTMA, SMNDC1, SOX11, TCTN3, TGM3, TJAP1, TMEM258, UTP14A, WNT7A, WSB2, ZNF586

Down-regulated or lower (53):
ARHGAP28 ASCC3 ASGR2 BAD BCAT1 BLNK BLOC1S1 BMP15 BMP2K BTN3A1 C2orf72 CADM4 CALM1 CCL5 CD3E COL1A1 CTRL DDX5 DNAH6 DNAJB1 DPYD DR1 DRD1 EHD1 ELAC2
FEV FXYD5 FXYD7 GRK3 H2AC8 HESX1 HGF HTR5A LDHC LHX2 LINC00574 LSR LST1 NALF2 NR3C1 NR3C2 NRG1 NRIP1 NXT1 OXCT1 PPP1CA PVR SPAG7 SUV39H1 TMEM106C
ZNF821 ZNF862 ZNF91

Set: CPC006 SKMEL1 6H-mw-ras12-10.0
